Organism: Homo sapiens
Source: Harmonizome dataset Sci-Plex Drug Perturbation Signatures
Set type: drug perturbation
Association: gene-drug perturbation associations by differential expression of gene following drug perturbation
Measurement: gene expression by RNA-seq

Increased expression (500):
PCDH9, CDC42BPA, ZFAND3, AIG1, RERE, FGF13, STXBP5, ASH1L, RABGAP1L, ZNF609, PLEKHA5, BRIP1, RSRC1, GSE1, HS2ST1, NBAS, ILRUN, ZMYND8, SIK3, AGAP1, CNTNAP2, MYO18B, KIF2A, ARHGEF12, MYO1D,
ARHGEF2, RUNX1, BCAS3, EHBP1, NR6A1, STAU2, GLG1, PTGES2, TSEN2, NFATC3, FUBP1, UBR3, THRAP3, DNAJC16, TPR, NFAT5, SNX9, FANCD2, NQO2, STK24, RANBP9, CBFA2T2, SUMF1, DCAF7, VRK1,
PIK3CB, AFF1, FOXP1, CAMTA1, CTTN, HDAC8, PCM1, SCAF8, SPATS2, GPC5, IMMP2L, RNASEH1, TRPM7, SASH1, ZCCHC7, RIPOR3, NIBAN1, AATF, TNIK, NCALD, ADGRV1, ATG7, TMBIM6, CENPP, FANCI,
PICALM, MAU2, SFTPA2, SPC25, UNC13D, HBG1, SPAG9, DYRK1A, LMAN1, TMEM267, KAT6B, GLCCI1, AHI1, ESRRB, SERGEF, TBCK, SORT1, KCNQ5, SCMH1, SMURF1, TUSC3, NAP1L1, SMARCA4, WASL, DIP2B,
BABAM2, SQSTM1, CARD11, MYH10, INO80, RNF19A, EXOC4, AMFR, WDFY3, AGO3, CRADD, CALN1, CHD6, IMMT, BTBD9, MKI67, SPECC1, IGF2R, TMEM135, NLK, TTC1, ITGA2B, DLG5, KHSRP, METTL15,
MTDH, CEP350, ARHGAP15, IWS1, GATA1, PTH2R, KCNH5, DNAJC1, NACA, COA1, ANKRD10, PRKAR1B, HUWE1, USP15, KAZN, PSMD5, IARS1, ENOSF1, RPL37, DMWD, NCAM2, HLCS, HECTD1, SNX13, LMAN2L,
HERC4, DMD, DNAH14, GRIN2D, CSDE1, GSK3B, BRWD1, PPP1R9B, TGFBR3, ARID1A, MAP2K5, NUP160, CLINT1, ATAD2, SF3B2, LATS1, HIBADH, TRPS1, PI4KA, ATP11C, SEC61A1, RAI14, DNA2, SLC38A2, FCHSD2,
ZFAT, SMCHD1, FAM120A, TBL1XR1, COPA, RPS19, CHORDC1, DLGAP3, AKAP12, PEAK1, POLK, CCAR1, MYSM1, UHMK1, STRN, WNT5B, SNX4, DYM, DTL, MSH3, UQCRC2, PSMA1, U2SURP, TBC1D5, NPR2,
NFE2L2, SRSF11, CPPED1, TPX2, IDH1, MAP2K1, MARCHF7, TMCC1, LRPPRC, HERC1, RBBP7, ACIN1, PPP1R12B, R3HDM2, WDR70, FANCA, SLC2A13, EIF4E, ST3GAL2, ANKRD28, NUP62, RBM33, ZER1, APBB2, PEX13,
TIAM2, ANO10, RBFOX2, NUCB2, SEC31A, RPAIN, ADH5, CMBL, GRB10, ARF1, RSRP1, TAF2, SPIDR, SFXN5, NEB, LIMA1, MFSD2B, JARID2, MAD1L1, NFATC2, INTS7, KIF1B, TMEM108, ZMYND11, OXCT1,
NSUN4, PCGF6, MPP2, HIPK3, EIF3J, SACS, PDS5A, CFAP161, CMPK1, TUBB, CDKAL1, EXOC6B, GOLPH3, SLCO2B1, PPP6R3, PARD3B, SAMD4A, BTBD1, LMNA, CNNM2, STIM2, ATP1B3, CD2AP, LYN, XRCC6,
AVL9, ACSM3, ENDOD1, RESF1, ITFG1, DROSHA, TXNDC11, CCDC6, GALK2, MED13L, RALA, DEXI, SIMC1, ANKLE2, ZC3H13, USP6NL, ARHGAP17, USP3, SRGAP2, NEK7, UBE2I, COMMD1, DCAKD, STK38, PRKCB,
TPST2, AFG1L, MSH2, RNF115, RIOX2, RNASE3, CEP76, CARM1, NUP188, WWC2, TEC, CCNF, ELP4, STIM1, DNPEP, CFAP20DC, NUP205, CLPX, BMPR2, PLXDC2, CAPZB, EIF3A, RORA, SPRED2, C4orf36,
PLEKHA8, LTBP1, BARD1, SRSF4, GCC2, NDUFAF2, TUT4, TIMP1, UNK, F8, ACBD6, ARL13B, SMC4, TMEM63A, GALNT5, HDAC5, PARD3, SLC7A11, DHDDS, HNRNPA3, SCAP, BCL2L13, MINDY2, DOCK9, SNRPD3,
CANX, RPL23, BDP1, CREB5, ELMO1, RPL35, PHF20, UBN1, PRPSAP1, TRIP4, CYBA, SERPINB6, NCOR2, NCAPD3, WEE1, SATB2, LCLAT1, PRAME, TMEM33, PTPRC, GABRG3, RFX2, RBBP6, PANK2, PPIB,
SCAF4, NR2C2, SCAMP2, SMAD2, NETO2, RHOT1, ZNF124, LGR4, ABCC1, MAP3K20, FBXO42, MTHFD1, GCLC, ADGRL1, NRXN3, MBTD1, CCT2, CMC1, HIC2, YBX1, CISD1, PNN, DCAF16, DPEP2, SELENOT,
KIZ, TCEA1, DECR1, EEA1, ARHGAP35, HMBS, NOL10, ELP6, TCF20, LRRC41, DENND4A, RPS9, XPO4, DIAPH3, TOMM70, CAMKK2, SERPINH1, TNPO1, COTL1, ZBTB38, NOC2L, PKN1, CIRSR, BTNL9, CRY1,
MTIF2, PRPF38B, PROC, UBR2, SIPA1L3, KCNK5, POLR3A, TRIR, MTERF1, TNPO3, DLGAP1, ETFDH, SLC25A23, KCTD20, TMEM63B, DGLUCY, LITAF, CUL1, SLC38A10, MTF2, TOM1L2, OSBPL8, WDR59, PCSK6, JAK1,
ALG8, SCYL3, COX7C, NKTR, ABHD2, DCAF1, STIL, SMAP1, SEL1L, SEPTIN9, CHTOP, PCDHB16, NCAPG, SLC25A12, FOXRED2, NME7, EZH2, SRGN, HYCC2, MOSMO, ERC1, ZFC3H1, RPLP2, TRABD, WWOX,
MCF2L2, YIPF4, HNRNPUL1, CAPN2, CCSER2, TNRC6B, RBL1, ZNF106, AMMECR1, CREBRF, VPS33B, PTBP2, ATP8A2, GDF11, CREB3L2, ACTR1A, XPOT, ZNF639, ELOVL5, COPZ1, IGSF1, SLC1A5, FLOT2, SLMAP, MLLT10

Decreased expression (500):
KIF13A, ENO1, PRKCA, PSME4, NUMB, HSP90B1, C6orf89, SETD2, SLC6A6, PPP1R12A, SRRM2, CCDC91, P4HA1, KANSL1, ABL1, GNPDA1, KDM2A, KLHDC10, KRT8, NGLY1, TYW1, PKM, BMP2K, RNF168, SRPK1,
ACTN4, CHD4, LARP1, VCL, MAPK1, CTBP2, CLTC, MACF1, RACK1, SON, HBG2, SND1, OGDH, REV3L, DLG1, CUX1, INSIG1, UBR1, SNX14, SZRD1, AK1, NALF1, HSP90AA1, RELN, UBE4B,
RCOR1, NSD1, MEIS2, EIF5B, SCN9A, AOPEP, ARID2, BCAT1, PIP4K2A, JMJD1C, MACC1, WASF2, LSM14A, RPS8, LCORL, KSR1, MACO1, CRKL, MYCBP2, BRAF, ACOD1, ZNF148, TMEM181, HERC2, CD46,
NF1, HNRNPU, TNPO2, AHCTF1, ARID1B, UBE2J2, SQLE, FLNA, NMT1, SRPK2, GFOD1, MARCHF3, EPB41, TMEM131L, ATP2A2, GLYR1, INVS, DFFA, ADGRE5, SLC39A11, ESYT2, FAM13B, FBXL20, HMGA1, SERF2,
LRBA, LOC112694756, EZR, PUM2, FDPS, PMEPA1, AMBRA1, TGOLN2, DYNC1H1, UBR4, CSNK2A2, ATF7IP2, SLC25A1, SLC20A2, NDC1, CHKA, SMC6, KIAA0232, PRKCSH, GGNBP2, TRAPPC10, PABPC1, NRDC, ANKRD27, CAPZA2,
NPLOC4, SRRM1, MUSK, ECPAS, BSG, RCSD1, RPL6, AFF4, KMT2C, PRR14L, DNAJC6, PDE3B, TTC17, SINHCAF, ARL15, UPF2, MCU, NPRL3, NARS2, G3BP1, KAT2B, HP1BP3, MLXIP, TOP3B, PNPT1,
TMEM165, YWHAE, PAFAH1B1, CBFA2T3, ZNF83, KPNA6, RETREG3, DEAF1, HBE1, LDHA, ZKSCAN1, PPHLN1, ATP13A3, SETD5, WDR26, NPM1, AP1G1, GABRE, FAM120B, POM121, DDX39B, TBCE, ACO2, POTEF, LRRFIP1,
TMEM131, SNRPB, HBA1, BAZ2A, LUZP1, TPM3, CLASP1, GATD1, EPHB6, KARS1, RSBN1L, PPIP5K2, PPP2R2A, BST2, PTK2, FHIT, TRRAP, USP47, RPLP0, RPL10A, RNF149, SF3B3, NOP58, ZNF367, NCOA3,
WDR44, FAM178B, AKAP9, MICAL2, GNAS, GMPS, SENP5, RPL37A, TMEM50A, SAMSN1, MVD, CCM2, LMBR1, SEC11A, TOP2B, PTP4A2, CERT1, DTNBP1, FRS2, ANGPT1, PTPRJ, CD44, NUP153, RAD23B, RPS12,
TNRC18, NUP155, MRPS10, SLC25A13, MCM4, SLC27A5, CHD1, PPM1F, CDK17, RPL13A, MAN1A1, RNF217, PANK3, KRIT1, TSG101, GON4L, MICAL3, TAX1BP1, UBA6, THEM4, TANGO2, ARID4B, UBR5, HSPD1, MAP1B,
CORO2A, ACTG1, PPP6R2, FTH1, RPS6KB1, SACK1A, CUL3, MRRF, DDX10, TFRC, MMS22L, ATL2, GOLM2, STRN3, GDNF, KCMF1, PPP1CA, RPLP1, PPME1, HMGB1, KCTD11, NPTN, SOS1, POLR1B, ASH2L,
DNMT3B, HNRNPC, KIFC3, PNISR, DDX50, CTPS1, SERP1, DNAJB6, MYO3B, GABPB1, MAP4, ZEB2, STRBP, ADD3, DPP8, UBA52, ADD1, ACER3, CDK5RAP2, FRRS1, MRPS18B, UQCRH, PPTC7, CCDC88A, OIP5,
ITFG2, CELF1, CALR, KDM5A, ZNF721, MFHAS1, ABCC5, UBE2D2, SMARCA2, CEP295, TLN1, SSBP4, RNF138, NUP214, HSPA4, ADAMTS3, MAP4K4, PIP5K1A, KMT5B, POLA2, CCDC47, OGG1, CAP1, PARN, PAIP2,
GLO1, FAM162A, MTPN, SLC29A2, SUPT3H, GLUL, CNKSR3, ZNF655, TUBA1C, ERP44, CCT4, TPCN1, EPRS1, SNX8, CHD7, PPP3CB, GMCL1, ARV1, NUDC, BRD2, CDK7, NUDT5, MACROH2A1, PAICS, UBE3D,
ZNF445, STAT5B, ANKIB1, CBX5, HMGXB3, PAFAH1B2, HSPB1, PTGER3, SETDB1, ERI3, MDM2, GPHN, MRPS27, GCLM, CREBBP, ANXA2, TXNRD2, DHX15, TKT, CSE1L, TMEM123, FBH1, PDCD6IP, ZC3H4, KDELR2,
FLNB, CATSPERB, ACTR2, H1-10, MAML3, SF3A3, KIF16B, LIAS, ALG13, FKBP5, BCL2L1, ZZZ3, NF2, ATP6V0A1, PFKFB4, ERCC8, EIF1, UBE2H, TFCP2, CERS6, LSG1, PHC3, RRP1B, RHBDD1, SMPD4,
VPS8, CREG1, CAB39, IPO11, GALNT15, SLC35D4, CDK12, UBAP2L, RNF130, CNN2, FBXO17, GMDS, ZBTB11, NFIA, KLHL24, YME1L1, PCMTD1, PWWP2A, TALDO1, OGA, STXBP1, DDI2, RPL30, TAOK3, CRLF3,
SRMS, PRDX5, BICD1, DCAF10, PTEN, ACTR3C, PUM1, SFSWAP, HSPA5, PARVB, SCAF11, TMEM245, XXYLT1, RPS7, ZDHHC20, CEMIP2, ATXN10, PFKP, DCP1A, CDK19, UBE2G2, RAD21, SLC35E1, DDX56, MAP7,
AHCYL2, MCM10, SSBP1, PRKAA1, ILKAP, FBXO28, IGF2BP1, VAV1, CTSD, SOD1, ZDHHC14, MAPK1IP1L, APTX, ATAD2B, MCM9, PIF1, VAC14, RABEPK, EVL, TOP1, NR2F6, TAF1D, COASY, MKLN1, PTPRB,
KHDC1, WTAP, HOOK3, YY1, YTHDF3, UVRAG, LARP7, WDR41, PITX1, DYNC2I1, PCSK7, IQGAP1, FER, CFAP251, PDS5B, RUVBL1, AGO1, XPO6, ZDHHC17, DHX29, FKBP3, SF3A2, KHDRBS1, RBM10, TTF1

Gene list: K562_SGI-1776 free base_100nM_24h
SGI-1776 free base 100nM perturbation in K562 cell line at 24h timepoint (Sci-Plex)
